CRCGN009_HEPG2_24H:G19
Homo sapiens, Harmonizome dataset Carcinogenome Chemical Perturbation Carcinogenicity Signatures

diethyl 2-[(dimethoxyphosphoryl)sulfanyl]succinate 20.25 um perturbation at 24 h in HEPG2 (Carcinogenome)

Set type: small molecule perturbation
Association: gene-small molecule perturbation associations by differential expression of gene following small molecule perturbation
Measurement: gene expression by L1000 assay

Increased expression (51):
INPP4B, LCN2, GPER1, AGL, MAPKAPK5, EPHB2, CHMP6, UBQLN2, LSR, HERC6, MYLK, CYCS, MAP7, PEX11A, DIPK1A, RRS1, RAB11FIP2, IKZF1, TBP, GPATCH8, RBKS, ZFP36, GDF2, FCHO1, SPTAN1,
LILRA4, PADI1, IL5, TMEM212, MAPKAPK2, IFT22, MYOD1, RPA3, TGFBR2, NSDHL, NTF3, LRRC37A3, DOLPP1, TAOK1, GABRR2, TSEN2, CYP2A6, SERPINA10, TMEM47, CCL24, BORCS8, SLC2A8, VRTN, APBB1IP, PARD6A,
NPPA

Decreased expression (26):
- TARBP1 (tRNA guanosine 2 -O-methyltransferase TARBP1)
- LDHD (lactate dehydrogenase D)
- ZDHHC6 (zDHHC palmitoyltransferase 6)
- EGF (epidermal growth factor)
- HERPUD1 (homocysteine inducible ER protein with ubiquitin like domain 1)
- PPP2R3C (protein phosphatase 2 regulatory subunit B''gamma)
- IARS2 (isoleucyl-tRNA synthetase 2, mitochondrial)
- IDH1 (isocitrate dehydrogenase (NADP(+)) 1)
- MAP4K4 (mitogen-activated protein kinase kinase kinase kinase 4)
- FASTKD5 (FASTK mitochondrial RNA regulator 5)
- NGRN (neugrin, neurite outgrowth associated)
- DNM1L (dynamin 1L)
- RFC2 (replication factor C subunit 2)
- YTHDF1 (YTH N6-methyladenosine RNA binding protein F1)
- LOC124907782 (dual specificity protein phosphatase 22)
- OXA1L (OXA1L mitochondrial inner membrane insertase)
- CCNB1 (cyclin B1)
- ZMIZ1 (zinc finger MIZ-type containing 1)
- NUP62 (nucleoporin 62)
- IFRD2 (interferon related developmental regulator 2)
- TRPM4 (transient receptor potential cation channel subfamily M member 4)
- PACSIN3 (protein kinase C and casein kinase substrate in neurons 3)
- RYR1 (ryanodine receptor 1)
- PDZD2 (PDZ domain containing 2)
- CPSF4 (cleavage and polyadenylation specific factor 4)
- NRIP1 (nuclear receptor interacting protein 1)
